LJP009 A549 24H-CH5424802-3.33
Homo sapiens, Enrichr library LINCS L1000 Chem Pert

Set type: genes differentially expressed after treatment with a drug or compound
Resource: https://clue.io/

Up-regulated or higher (7):
- CD55 (CD55 molecule (Cromer blood group))
- EFEMP1 (EGF-like fibulin extracellular matrix protein 1)
- EPHA3 (EPH receptor A3)
- GLUL (glutamate-ammonia ligase)
- ODC1 (ornithine decarboxylase 1)
- PLIN2 (perilipin 2)
- RBPMS (RNA binding protein, mRNA processing factor)

Down-regulated or lower (6):
- CLEC11A (C-type lectin domain containing 11A)
- DHRS2 (dehydrogenase/reductase 2)
- TYRP1 (tyrosinase related protein 1)
- SERPINA1 (serpin family A member 1)
- RPS11 (ribosomal protein S11)
- PDZK1 (PDZ domain containing 1)
